Organism: Homo sapiens
Source: Enrichr library LINCS L1000 Chem Pert
Set type: genes differentially expressed after treatment with a drug or compound
Resource: https://clue.io/

Up-regulated or higher (20):
ASPN, BLOC1S1, CA6, CACYBP, CASP10, CCL5, CEP97, DBP, DOCK9, DSG2, FAM184A, FN1, GNAQ, HESX1, MNAT1, NAXD, NMT1, NOTCH1, NPRL3, PGRMC1

Down-regulated or lower (12):
ABCC8 CALU COPS8 DLEC1 DTNA GOLGB1 KCNF1 KIF15 NOX4 NUDT7 TALDO1 TANC2

Set: CPC013 VCAP 6H-BRD-K93578426-10.0
